Organism: Homo sapiens
Source: Enrichr library LINCS L1000 Chem Pert
Set type: genes differentially expressed after treatment with a drug or compound
Resource: https://clue.io/

Up-regulated or higher (45):
- ARC (activity regulated cytoskeleton associated protein)
- ATF3 (activating transcription factor 3)
- BAG3 (BAG cochaperone 3)
- CAP2 (cyclase associated actin cytoskeleton regulatory protein 2)
- CLDN10 (claudin 10)
- CRP (C-reactive protein)
- CSRP2 (cysteine and glycine rich protein 2)
- CXCL12 (C-X-C motif chemokine ligand 12)
- DNAJB1 (DnaJ heat shock protein family (Hsp40) member B1)
- DNAJB4 (DnaJ heat shock protein family (Hsp40) member B4)
- EGR1 (early growth response 1)
- EPHX1 (epoxide hydrolase 1)
- FOXG1 (forkhead box G1)
- GABPB1 (GA binding protein transcription factor subunit beta 1)
- GAD1 (glutamate decarboxylase 1)
- HMOX1 (heme oxygenase 1)
- HSPA1A (heat shock protein family A (Hsp70) member 1A)
- HSPA6 (heat shock protein family A (Hsp70) member 6)
- HSPB8 (heat shock protein family B (small) member 8)
- HSPH1 (heat shock protein family H (Hsp110) member 1)
- IL17RB (interleukin 17 receptor B)
- ITGAL (integrin subunit alpha L)
- MAGEA1 (MAGE family member A1)
- MAOB (monoamine oxidase B)
- ME1 (malic enzyme 1)
- NCALD (neurocalcin delta)
- NEFL (neurofilament light chain)
- NQO1 (NAD(P)H quinone dehydrogenase 1)
- PIR (pirin)
- PITX1 (paired like homeodomain 1)
- PLIN2 (perilipin 2)
- PPP1R15A (protein phosphatase 1 regulatory subunit 15A)
- PRDX2 (peroxiredoxin 2)
- RBKS (ribokinase)
- SEL1L3 (SEL1L family member 3)
- SLC27A2 (solute carrier family 27 member 2)
- SLC2A3 (solute carrier family 2 member 3)
- SPATS2L (spermatogenesis associated serine rich 2 like)
- SPP1 (secreted phosphoprotein 1)
- SPRR3 (small proline rich protein 3)
- SQSTM1 (sequestosome 1)
- TXNRD1 (thioredoxin reductase 1)
- UGCG (UDP-glucose ceramide glucosyltransferase)
- WFS1 (wolframin ER transmembrane glycoprotein)
- ZFP36 (ZFP36 zinc finger CCCH-type)

Down-regulated or lower (57):
- ADH1B (alcohol dehydrogenase 1B (class I), beta polypeptide)
- AHNAK2 (AHNAK nucleoprotein 2)
- ALCAM (activated leukocyte cell adhesion molecule)
- AMIGO2 (adhesion molecule with Ig like domain 2)
- APOD (apolipoprotein D)
- AREG (amphiregulin)
- CAV1 (caveolin 1)
- CD24 (CD24 molecule)
- CLC (Charcot-Leyden crystal galectin)
- COMP (cartilage oligomeric matrix protein)
- CPA3 (carboxypeptidase A3)
- CPE (carboxypeptidase E)
- CTSK (cathepsin K)
- CXADR (CXADR cell adhesion molecule)
- CYP1B1 (cytochrome P450 family 1 subfamily B member 1)
- DCN (decorin)
- DDIT4 (DNA damage inducible transcript 4)
- DDX3Y (DEAD-box helicase 3 Y-linked)
- DST (dystonin)
- DUSP4 (dual specificity phosphatase 4)
- EPHA3 (EPH receptor A3)
- FBLN1 (fibulin 1)
- FXYD3 (FXYD domain containing ion transport regulator 3)
- GREM1 (gremlin 1, DAN family BMP antagonist)
- HBB (hemoglobin subunit beta)
- HMGA2 (high mobility group AT-hook 2)
- HNRNPC (heterogeneous nuclear ribonucleoprotein C)
- HOPX (HOP homeobox)
- HOXA10 (homeobox A10)
- HOXA5 (homeobox A5)
- HPGD (15-hydroxyprostaglandin dehydrogenase)
- IER3 (immediate early response 3)
- IL1R1 (interleukin 1 receptor type 1)
- IRS1 (insulin receptor substrate 1)
- KRT7 (keratin 7)
- LUM (lumican)
- MMP7 (matrix metallopeptidase 7)
- MYC (MYC proto-oncogene, bHLH transcription factor)
- NFIL3 (nuclear factor, interleukin 3 regulated)
- NFKBIA (NFKB inhibitor alpha)
- PLAU (plasminogen activator, urokinase)
- PLN (phospholamban)
- POSTN (periostin)
- PTGS1 (prostaglandin-endoperoxide synthase 1)
- SEMA3C (semaphorin 3C)
- SFRP4 (secreted frizzled related protein 4)
- SFTPB (surfactant protein B)
- SNAI2 (snail family transcriptional repressor 2)
- SOX4 (SRY-box transcription factor 4)
- SPARC (secreted protein acidic and cysteine rich)
- SPINK1 (serine peptidase inhibitor Kazal type 1)
- SULF1 (sulfatase 1)
- TGFBR2 (transforming growth factor beta receptor 2)
- TIMP3 (TIMP metallopeptidase inhibitor 3)
- TIPARP (TCDD inducible poly(ADP-ribose) polymerase)
- TMEM158 (transmembrane protein 158)
- TSPAN8 (tetraspanin 8)

Set: LJP006 MCF10A 3H-withaferin-a-1.11
